Bcl6 Mediates Chemoresistance Myeloid GSE133112 1
Homo sapiens, Enrichr library RNAseq Automatic GEO Signatures Human

Study: GSE133112
Set type: genes differentially expressed between conditions of a GEO RNA-seq study

Up-regulated or higher (250):
ACKR1 ACSL4 ACSM3 ADAMTS1 ADGRG3 AIF1 ALAS1 ALDH1A1 ALDH1A2 ANGPT1 ANGPT2 ANO2 APEX1 ARHGDIB ARHGEF6 ARID5B ATP8B4 ATP9A C10orf105 C3 C3AR1 CALN1 CAVIN2 CCL1 CCL2
CCL3 CCR2 CCR4 CD226 CD44 CD52 CD55 CD84 CD8B2 CDC42EP3 CDCP1 CDH5 CEACAM6 CEP170 CFAP161 CHST11 CLEC10A CLEC12A CLEC5A CLEC7A CLECL1 CMAHP COL24A1 CPA3 CRLF2
CSF1R CTSH CXCL8 CYBB CYTIP DAPK2 DEPTOR DHRS9 DLC1 EEF1B2 ELL2 ELMO1 ENPP2 EPS8 ERG ETS2 ETV6 F13A1 F5 FCAR FCER1A FCGR2A FCGR2B FCGR2C FCN1
FDFT1 FGFR2 FGL2 FGR FHL2 FNDC3B FPR3 FRMD3 FRY FYB1 GAB3 GASK1B GBP4 GDF11 GHRL GJB2 GMFG GNS GOLGA8N GPR183 GPR84 GRB10 GZMB HBD HBG2
HDC HDGF HGF HLA-DMA HLA-DMB HLA-DOA HLA-DPA1 HLA-DPB1 HLA-DQA1 HLA-DQB1 HLA-DRA HLA-DRB5 HPGDS HSH2D HSP90B1 HSPA7 IGHV1-3 IKZF2 IL16 IL1A IL1B IL1RAP IL2RG IL32 IL33R
IL7R INHBA INSIG1 IQGAP2 ITGA9 ITGAL KCNK6 KDM5B KRT1 KRT79 LAX1 LPAR1 LRRC32 LTBP1 LYZ MACROH2A1 MAOA MNDA MPEG1 MPO MPP1 MRC1 MS4A2 MS4A6A MYB
MYCT1 NABP1 NACA NCF2 NCOA7 NEDD9 NFIB NPR3 NPTX1 NRP1 NRP2 P2RY14 PALM2AKAP2 PAQR5 PLA2G4C PLAC8 PLAT PLIN2 PNP PPBP PPFIBP1 PRDM8 PRG2 PRSS23 PSTPIP2
PTAFR PTGS2 PTPRB PTPRC RAB7B RASGRP3 RASSF2 RBMY1A1 RCSD1 RFX5 RHEX RIPOR2 RNASE2 RNASE3 RNF144A RNF24 RPL11 RPL26 RPL34 RPS27A RSAD2 SAGE1 SAMSN1 SAT1 SEMA4A
SEPTIN10 SERPINA1 SERPINB1 SERPINB2 SERPINB9 SERTM2 SETBP1 SLAMF1 SLAMF8 SLC22A16 SLC38A5 SLITRK6 SMAD3 SMYD3 SNUPN SOX4 SPP1 SPTA1 SRGN SRRM3 ST6GAL1 ST8SIA6 STOM STON1 SYT6
TAL1 TASL TCN1 TESMIN TESPA1 TFRC TIFAB TIMP3 TLR5 TM4SF1 TMEM158 TMEM273 TMSB4X TNFAIP3 TNFAIP6 TPM4 TRAF1 TRGC1 TXNDC5 VCAN VSIG4 VWF XBP1 ZBTB2 ZEB2

Down-regulated or lower (250):
AAMDC, ABCA3, ABCA7, AC240274.1, AC241585.1, ACACB, ADCK2, AGA, AKIP1, AKR7A2, ALAD, ALDH7A1, AMH, AMIGO2, ANKRD52, ANXA5, APBB2, ARHGEF11, ARMCX2, ARPC1A, ATL1, ATP10D, B4GAT1, BAD, BBS9,
BICDL1, BNIP3, BTBD6, C1R, CABLES2, CACNA2D2, CAMK2D, CARHSP1, CBR3, CBY1, CCDC144CP, CCDC167, CCDC8, CCDC85B, CELSR2, CHAC1, CHPF, CIT, CLGN, CMC1, COX8A, CPE, CRABP1, CTD-2550O8.5, CUEDC1,
CYP1B1, DACT1, DCLK2, DCTN3, DDIT4, DMWD, DNAJC4, DNM1, DOCK9, DUSP6, DUSP8P5, DYNC1I1, E2F2, EFR3B, EIF1, EML6, EMP1, ENO2, EPB41L1, EPDR1, EPHX1, ETNK2, EVC, FAM161A, FAM222A,
FAM241B, FAT4, FBN1, FBXL14, FBXL18, FBXO10, FGFR1, FLNB, FTL, FZD1, GALNT12, GARRE1, GLIPR2, GNG2, GOLGA2P5, GOLGA2P7, GPC1, GPX3, GRAMD1B, GRAMD1C, GSTM4, HCG4B, HCG4P5, HERC6, HOXA3,
HOXA9, IFI27L1, IFIT3, IGF2R, IL11RA, IQANK1, IQGAP3, IRF2BPL, IRS2, ITGA3, ITPR3, JUN, KCND1, KCNJ14, KCNK17, KIAA0040, KIAA0513, KIAA1614, KIF26A, KIF7, KLF2, KLHL27, LAMB3, LONRF2, LRRC45,
MAGED4, MAGED4B, MAGEE1, MAGEF1, MAN1B1, MAP1A, MAP3K9, ME1, METRN, MOV10, MPZL1, MRPL34, MTHFS, MYO1D, NAP1L3, NBPF1, NDUFC1, NFS1, NICOL1, NOL3, NPTXR, NQO1, NRGN, OAS3, OCEL1,
OSBPL10, OSBPL11, OTUD7B, PACSIN1, PCDHGA10, PCLO, PDE6D, PEDS1-UBE2V1, PHGDH, PHLDB2, PHOSPHO1, PIF1, PIP5KL1, PLA2G12A, PLCD3, PMM1, POLE4, PPDPF, PPP1R13B, PRADC1, PSAT1, PTGR1, QRICH2, RAB40B, RALGPS1,
REEP4, RHOBTB2, RNF150, RP11-108K14.8, RP11-1280N14.3, RP11-262H14.5, RP11-330H6.5, RP11-96O20.4, RP4-669L17.8, RP5-1187M17.10, RUSC1, SARM1, SCML1, SCPEP1, SDHAP1, SEMA4F, SENP3-EIF4A1, SGSH, SH3BP5, SH3RF3, SHISA4, SHMT1, SLC16A14, SLC25A27, SLC25A42,
SLC35F6, SMCO4, SNPH, SNTA1, SPSB1, SRA1, STAT4, STXBP1, SUN1, SYNE4, TBC1D9, TCAF1, TCF19, TESK2, TGFB3, THAP8, TLN2, TM9SF1, TMCC2, TMEM106C, TMEM14A, TMX4, TNF, TP53I3, TPGS1,
TRADD, TRAPPC9, TRIM26, TRIM3, TUBB2A, TUBB3, TUFT1, UNC13B, USP18, VARS2, VKORC1, VSIG2, VSTM4, WBP1, WDR91, WFS1, WHRN, WNT9A, WWOX, ZCCHC24, ZDHHC11, ZDHHC12, ZFYVE19, ZNF497, ZNF775
